Gene list: VASP
Species: Homo sapiens
Database: Harmonizome dataset CM4AI KOLF21J CRISPRi Gene Perturbation Atlas
Description: vasodilator-stimulated phosphoprotein. Vasodilator-stimulated phosphoprotein (VASP) is a member of the Ena-VASP protein family. Ena-VASP family members contain an EHV1 N-terminal domain that binds proteins containing E/DFPPPPXD/E motifs and targets Ena-VASP proteins to focal adhesions. In the mid-region of the protein, family members have a proline-rich domain that binds SH3 and WW domain-containing proteins. Their C-terminal EVH2 domain mediates tetramerization and binds both G and F actin. VASP is associated with filamentous actin formation and likely plays a widespread role in cell adhesion and motility. VASP may also be involved in the intracellular signaling pathways that regulate integrin-extracellular matrix interactions. VASP is regulated by the cyclic nucleotide-dependent kinases PKA and PKG. [provided by RefSeq, Jul 2008] (NCBI Entrez Gene Database, 7408)
Set type: gene perturbation
Association: gene-gene perturbation associations by differential expression of gene A following perturbation of gene B
Measurement: gene expression by RNA-seq

Increased expression (265):
AKR7L, SLC25A41, OSR2, CCL5, LRRC52, PAX6, SLC15A5, RSPO3, GRIA2, PLXNB3, HCRTR2, CXCL1, SLC25A47, PEAR1, IGFL3, TMEM176A, BTC, AKR1C2, ZEB2, ADIPOQ, SSTR1, GLYAT, NCF1, PNMA5, MYBPC3,
GADL1, TMEM217, CLEC5A, GRIFIN, PNLDC1, NR4A3, FGF6, PRSS21, EBI3, NRSN1, IRX3, PSTPIP1, DKK2, LANCL3, GPAT2, SLC22A9, ACVRL1, TCP11, OC90, WNT8A, GNRH1, GNRH2, CORO6, LTB, FAM181B,
PRR22, RXRA, TNMD, FAM180A, CATSPERH, CSGALNACT1, TMPRSS4, ZNF600, OR52E5, SPATA22, LY6H, CLEC6A, SLC22A8, SOAT2, ASIC3, ARMC12, PLCZ1, SIM1, OR56B2, SPMIP3, ZNF593OS, RHEX, AKR1C8, CBY2, CFAP206,
FLACC1, GBP4, AVPR1A, MGAM, PGA5, SAA1, SAA4, ATP13A4, ATP13A5, CES3, SLC22A11, LOC124900192, MYT1L, TMEM212, TMPRSS11F, HRH4, LY86, CARD18, RAB41, FOSL2, C7orf57, UTS2, BARX1, BARX2, NR0B1,
C1QL2, ZNF772, TPTE, DMBX1, ZIC4, FCGR2A, SLC5A9, CXCR5, POU2AF1, CGB2, WNT7A, CPO, VWA3B, GABRD, IL12A, LYL1, THBD, ZCCHC12, P2RX1, NTSR2, PDZRN4, SUN3, CHRNA1, EPO, PTPN20,
PHOSPHO1, NGB, CTAGE4, C6orf163, EBLN1, KRT222, CPSF4L, CLDN34, DYDC1, NOX1, SLC13A2, CYP2A7, ADAM7, KCNK7, SPINK9, SAMHD1, PCDHGB1, SLC6A12, MORC1, C8B, TCN1, CLCNKB, BTNL9, TMPRSS15, SLC6A20,
ADRA1B, PSG8, RIBC1, ACY3, PPP1R3C, PF4V1, LGALS14, ADAM29, ESPNL, HEPACAM, IFITM10, GOLGA8M, LRRC24, CTSS, SCD5, CRYBA1, FUT6, PXT1, TMEM86B, TPPP2, CYP2C19, AQP1, B4GALNT1, ITGA10, CACNA2D4,
ASAH2, PLAC8, CDH17, NR5A2, PTDSS1, XRCC5, C11orf42, CCDC62, SNAP25, KCNC1, SPRY2, UBL3, PHLDA3, SLC7A6OS, SPECC1L, PKN1, SPMAP2L, CREG2, ANKRD13B, SLC22A17, ASCL5, COMTD1, BTK, SLC35D4, KNOP1,
HMCN1, SPATA18, C1R, PDIA5, HNRNPA1, SOX6, FAM9B, CHL1, HJV, METTL2B, ASGR1, GPATCH2, UBE4A, STARD7, FILIP1, PDCL3, RAP2B, NIPA2, YOD1, MANEA, ZNF84, FBXO5, PKNOX2, RCN1, BIRC5,
TMEM147, BCS1L, PLEKHH2, RAP1GAP, SEC61G, MRPL24, CLGN, CHAF1B, GCLC, GALNT3, CCDC191, FECH, YAE1, OPN1SW, ACTR1B, CCDC28B, TACC1, SGCD, ZNF334, ZFHX2, NBPF12, POLD2, PCDH15, SLC4A5, SLC5A5,
FOXJ2, ZDHHC3, CLASP1, PROKR1, PADI3, SMKR1, MICALL2, CDH22, RALA, TGFBR3L, SLC7A7, BLOC1S2, SRSF3, DIPK2A, PANK2

Decreased expression (133):
- ZNF773 (zinc finger protein 773)
- ARID5A (AT-rich interaction domain 5A)
- PCDHA11 (protocadherin alpha 11)
- TMEM234 (transmembrane protein 234)
- VASP (vasodilator stimulated phosphoprotein)
- ARHGAP20 (Rho GTPase activating protein 20)
- FRRS1L (ferric chelate reductase 1 like)
- LMO3 (LIM domain only 3)
- DNAJB7 (DnaJ heat shock protein family (Hsp40) member B7)
- OR1F1 (olfactory receptor family 1 subfamily F member 1)
- JPH2 (junctophilin 2)
- ARL3 (ARF like GTPase 3)
- PEX19 (peroxisomal biogenesis factor 19)
- GLT8D1 (glycosyltransferase 8 domain containing 1)
- C6orf52 (chromosome 6 open reading frame 52)
- XG (Xg glycoprotein (Xg blood group))
- CCDC71 (coiled-coil domain containing 71)
- SERPINF1 (serpin family F member 1)
- EVI2B (ecotropic viral integration site 2B)
- PCDHB3 (protocadherin beta 3)
- ITCH (itchy E3 ubiquitin protein ligase)
- EMX1 (empty spiracles homeobox 1)
- ERLIN1 (ER lipid raft associated 1)
- FAHD2A (fumarylacetoacetate hydrolase domain containing 2A)
- INO80D (INO80 complex subunit D)
- SYTL5 (synaptotagmin like 5)
- APOBEC4 (apolipoprotein B mRNA editing enzyme catalytic polypeptide like 4)
- TMEM215 (transmembrane protein 215)
- NR1I3 (nuclear receptor subfamily 1 group I member 3)
- PCDHGB7 (protocadherin gamma subfamily B, 7)
- CFAP54 (cilia and flagella associated protein 54)
- SLC34A2 (solute carrier family 34 member 2)
- PTGER4 (prostaglandin E receptor 4)
- DDX43 (DEAD-box helicase 43)
- RNASE4 (ribonuclease A family member 4)
- MEI1 (meiotic double-stranded break formation protein 1)
- TIE1 (tyrosine kinase with immunoglobulin like and EGF like domains 1)
- SHCBP1 (SHC binding and spindle associated 1)
- TLDC2 (TBC/LysM-associated domain containing 2)
- MMP28 (matrix metallopeptidase 28)
- GLIS1 (GLIS family zinc finger 1)
- LHX6 (LIM homeobox 6)
- ARL5C (ARF like GTPase 5C)
- CNTFR (ciliary neurotrophic factor receptor)
- GP1BA (glycoprotein Ib platelet subunit alpha)
- FLRT3 (fibronectin leucine rich transmembrane protein 3)
- LRRC43 (leucine rich repeat containing 43)
- MLANA (melan-A)
- CAPN9 (calpain 9)
- MORN5 (MORN repeat containing 5)
- ALDH3B1 (aldehyde dehydrogenase 3 family member B1)
- RAG1 (recombination activating 1)
- RBM24 (RNA binding motif protein 24)
- TEX11 (testis expressed 11)
- CSF1 (colony stimulating factor 1)
- PCDHGC3 (protocadherin gamma subfamily C, 3)
- BEST2 (bestrophin 2)
- DRC1 (dynein regulatory complex subunit 1)
- CARD6 (caspase recruitment domain family member 6)
- PGLYRP1 (peptidoglycan recognition protein 1)
- TTLL13 (tubulin tyrosine ligase like 13)
- COL11A2 (collagen type XI alpha 2 chain)
- KY (kyphoscoliosis peptidase)
- SCART1 (scavenger receptor family member expressed on T cells 1)
- ABHD15 (abhydrolase domain containing 15)
- GRIN2C (glutamate ionotropic receptor NMDA type subunit 2C)
- RNF141 (ring finger protein 141)
- TMEM114 (transmembrane protein 114)
- TNFAIP3 (TNF alpha induced protein 3)
- ROCK2 (Rho associated coiled-coil containing protein kinase 2)
- ACOT8 (acyl-CoA thioesterase 8)
- ZWINT (ZW10 interacting kinetochore protein)
- AARSD1 (alanyl-tRNA synthetase domain containing 1)
- HHIPL1 (HHIP like 1)
- ANO2 (anoctamin 2)
- BBLN (bublin coiled coil protein)
- ELP2 (elongator acetyltransferase complex subunit 2)
- SLC39A3 (solute carrier family 39 member 3)
- WSCD2 (WSC domain sialate O sulfotransferase 2)
- CMTM1 (CKLF like MARVEL transmembrane domain containing 1)
- IGSF9 (immunoglobulin superfamily member 9)
- RIMKLA (ribosomal modification protein rimK like family member A)
- RPS9 (ribosomal protein S9)
- PCMTD1 (protein-L-isoaspartate (D-aspartate) O-methyltransferase domain containing 1)
- MRPL28 (mitochondrial ribosomal protein L28)
- CBR3 (carbonyl reductase 3)
- IFI6 (interferon alpha inducible protein 6)
- FNTB (farnesyltransferase, CAAX box, subunit beta)
- DNAJB11 (DnaJ heat shock protein family (Hsp40) member B11)
- CLDN20 (claudin 20)
- RHOT1 (ras homolog family member T1)
- FAAH2 (fatty acid amide hydrolase 2)
- SDHAF1 (succinate dehydrogenase complex assembly factor 1)
- NDUFAF4 (NADH:ubiquinone oxidoreductase complex assembly factor 4)
- LIPE (lipase E, hormone sensitive type)
- KIAA1143 (KIAA1143)
- SPCS2 (signal peptidase complex subunit 2)
- ACOT11 (acyl-CoA thioesterase 11)
- ST3GAL6 (ST3 beta-galactoside alpha-2,3-sialyltransferase 6)
- EVC2 (EvC ciliary complex subunit 2)
- SMAD5 (SMAD family member 5)
- ZNF181 (zinc finger protein 181)
- ANXA3 (annexin A3)
- MYOZ1 (myozenin 1)
- C21orf58 (chromosome 21 open reading frame 58)
- GLRA1 (glycine receptor alpha 1)
- ZNF213 (zinc finger protein 213)
- NUDT6 (nudix hydrolase 6)
- SLC22A2 (solute carrier family 22 member 2)
- FXYD1 (FXYD domain containing ion transport regulator 1)
- GDPD5 (glycerophosphodiester phosphodiesterase domain containing 5)
- GNAQ (G protein subunit alpha q)
- PCDHB9 (protocadherin beta 9)
- ARHGEF9 (Cdc42 guanine nucleotide exchange factor 9)
- POLR2M (RNA polymerase II subunit M)
- BICD2 (BICD cargo adaptor 2)
- PXK (PX domain containing serine/threonine kinase like)
- DEPDC7 (DEP domain containing 7)
- AP4M1 (adaptor related protein complex 4 subunit mu 1)
- RUNX2 (RUNX family transcription factor 2)
- SMDT1 (single-pass membrane protein with aspartate rich tail 1)
- MAP2K1 (mitogen-activated protein kinase kinase 1)
- DDX19B (DEAD-box helicase 19B)
- NEK8 (NIMA related kinase 8)
- SMAGP (small cell adhesion glycoprotein)
- MEX3C (mex-3 RNA binding family member C)
- CDKN1B (cyclin dependent kinase inhibitor 1B)
- CNIH3 (cornichon family AMPA receptor auxiliary protein 3)
- BAIAP2L2 (BAR/IMD domain containing adaptor protein 2 like 2)
- AKAP9 (A-kinase anchoring protein 9)
- SLC60A2 (solute carrier family 60 member 2)
- SH3RF3 (SH3 domain containing ring finger 3)
- DTWD1 (DTW motif tRNA-uridine aminocarboxypropyltransferase 1)
